Organism: Homo sapiens
Source: Harmonizome dataset Tahoe Therapeutics Tahoe 100M Perturbation Atlas
Set type: drug perturbation
Association: gene-drug perturbation associations by differential expression of gene following drug perturbation
Measurement: gene expression by RNA-seq

Increased expression (100):
- TRIO (trio Rho guanine nucleotide exchange factor)
- MEF2A (myocyte enhancer factor 2A)
- CEMIP (cell migration inducing hyaluronidase 1)
- MYOF (myoferlin)
- SCD (stearoyl-CoA desaturase)
- ITCH (itchy E3 ubiquitin protein ligase)
- SLC5A3 (solute carrier family 5 member 3)
- NAMPT (nicotinamide phosphoribosyltransferase)
- RAI14 (retinoic acid induced 14)
- AOPEP (aminopeptidase O (putative))
- GPRC5A (G protein-coupled receptor class C group 5 member A)
- MBNL2 (muscleblind like splicing regulator 2)
- ETS1 (ETS proto-oncogene 1, transcription factor)
- MTSS1 (MTSS I-BAR domain containing 1)
- HNRNPU (heterogeneous nuclear ribonucleoprotein U)
- LGR4 (leucine rich repeat containing G protein-coupled receptor 4)
- NRIP1 (nuclear receptor interacting protein 1)
- FN1 (fibronectin 1)
- LRRC8C (leucine rich repeat containing 8 VRAC subunit C)
- NFIA (nuclear factor I A)
- ARRDC3 (arrestin domain containing 3)
- ZNF292 (zinc finger protein 292)
- RICTOR (RPTOR independent companion of MTOR complex 2)
- DDX17 (DEAD-box helicase 17)
- DHRS3 (dehydrogenase/reductase 3)
- FNDC3B (fibronectin type III domain containing 3B)
- EEF1A1 (eukaryotic translation elongation factor 1 alpha 1)
- RNF145 (ring finger protein 145)
- QKI (QKI, KH domain containing RNA binding)
- HELZ (helicase with zinc finger)
- EFNA5 (ephrin A5)
- TMF1 (TATA element modulatory factor 1)
- PTK2 (protein tyrosine kinase 2)
- TGM2 (transglutaminase 2)
- ZNF638 (zinc finger protein 638)
- CAMK1D (calcium/calmodulin dependent protein kinase ID)
- DOK5 (docking protein 5)
- LOXL2 (lysyl oxidase like 2)
- ANLN (anillin, actin binding protein)
- GRAMD1B (GRAM domain containing 1B)
- FOXP1 (forkhead box P1)
- DDX60L (DExD/H-box 60 like)
- PHC3 (polyhomeotic homolog 3)
- SRP54 (signal recognition particle 54)
- TTC3 (tetratricopeptide repeat domain 3)
- SUCO (SUN domain containing ossification factor)
- DLG1 (discs large MAGUK scaffold protein 1)
- HDLBP (high density lipoprotein binding protein)
- CREB1 (cAMP responsive element binding protein 1)
- FBXO42 (F-box protein 42)
- PAN3 (poly(A) specific ribonuclease subunit PAN3)
- TNRC6B (trinucleotide repeat containing adaptor 6B)
- PTPN14 (protein tyrosine phosphatase non-receptor type 14)
- CANX (calnexin)
- SLC25A37 (solute carrier family 25 member 37)
- SPATS2 (spermatogenesis associated serine rich 2)
- POLR2A (RNA polymerase II subunit A)
- SMOX (spermine oxidase)
- MYCBP2 (MYC binding protein 2)
- ANKIB1 (ankyrin repeat and IBR domain containing 1)
- CBFA2T2 (CBFA2/RUNX1 partner transcriptional co-repressor 2)
- KMT2E (lysine methyltransferase 2E (inactive))
- ZEB1 (zinc finger E-box binding homeobox 1)
- PDLIM1 (PDZ and LIM domain 1)
- KDM2A (lysine demethylase 2A)
- BBS9 (Bardet-Biedl syndrome 9)
- ATM (ATM serine/threonine kinase)
- RND3 (Rho family GTPase 3)
- EIF3A (eukaryotic translation initiation factor 3 subunit A)
- DGKD (diacylglycerol kinase delta)
- VAPB (VAMP associated protein B and C)
- LUC7L3 (LUC7 like 3 pre-mRNA splicing factor)
- ACSL3 (acyl-CoA synthetase long chain family member 3)
- HSPA5 (heat shock protein family A (Hsp70) member 5)
- LPGAT1 (lysophosphatidylglycerol acyltransferase 1)
- ARID4B (AT-rich interaction domain 4B)
- BARX2 (BARX homeobox 2)
- TOP6BL (TOP6B like initiator of meiotic double strand breaks)
- EMSY (EMSY transcriptional repressor, BRCA2 interacting)
- PTPN13 (protein tyrosine phosphatase non-receptor type 13)
- ACSS2 (acyl-CoA synthetase short chain family member 2)
- JAG1 (jagged canonical Notch ligand 1)
- NFE2L2 (NFE2 like bZIP transcription factor 2)
- TRAM1 (translocation associated membrane protein 1)
- SKIC3 (SKI3 subunit of superkiller complex)
- TNPO1 (transportin 1)
- AVL9 (AVL9 cell migration associated)
- ZFR (zinc finger RNA binding protein)
- PCM1 (pericentriolar material 1)
- FCHSD2 (FCH and double SH3 domains 2)
- PPFIBP1 (PPFIB scaffold protein 1)
- USP24 (ubiquitin specific peptidase 24)
- USP12 (ubiquitin specific peptidase 12)
- RERE (arginine-glutamic acid dipeptide repeats)
- AUH (AU RNA binding methylglutaconyl-CoA hydratase)
- SEMA3C (semaphorin 3C)
- PHKB (phosphorylase kinase regulatory subunit beta)
- PACS1 (phosphofurin acidic cluster sorting protein 1)
- ICE1 (interactor of little elongation complex ELL subunit 1)
- PRKRIP1 (PRKR interacting protein 1)

Decreased expression (100):
- TIMP3 (TIMP metallopeptidase inhibitor 3)
- CD55 (CD55 molecule (Cromer blood group))
- POTEF (POTE ankyrin domain family member F)
- GAPDH (glyceraldehyde-3-phosphate dehydrogenase)
- TPT1 (tumor protein, translationally-controlled 1)
- PALM2AKAP2 (PALM2 and AKAP2 fusion)
- ZC3HAV1 (zinc finger CCCH-type containing, antiviral 1)
- B2M (beta-2-microglobulin)
- IL1RAPL1 (interleukin 1 receptor accessory protein like 1)
- EGR1 (early growth response 1)
- S100A10 (S100 calcium binding protein A10)
- LRRFIP1 (LRR binding FLII interacting protein 1)
- YWHAB (tyrosine 3-monooxygenase/tryptophan 5-monooxygenase activation protein beta)
- HLA-B (major histocompatibility complex, class I, B)
- LDHA (lactate dehydrogenase A)
- LAMC2 (laminin subunit gamma 2)
- RALY (RALY heterogeneous nuclear ribonucleoprotein)
- RPS21 (ribosomal protein S21)
- VCL (vinculin)
- RPS24 (ribosomal protein S24)
- RIGI (RNA sensor RIG-I)
- TMSB10 (thymosin beta 10)
- ACTN4 (actinin alpha 4)
- ANXA2 (annexin A2)
- IFIT2 (interferon induced protein with tetratricopeptide repeats 2)
- ZNFX1 (zinc finger NFX1-type containing 1)
- SLC35F3 (solute carrier family 35 member F3)
- DPYD (dihydropyrimidine dehydrogenase)
- MAP4K4 (mitogen-activated protein kinase kinase kinase kinase 4)
- LMNA (lamin A/C)
- PODXL (podocalyxin like)
- IFI6 (interferon alpha inducible protein 6)
- RAB7A (RAB7A, member RAS oncogene family)
- PGK1 (phosphoglycerate kinase 1)
- RASAL2 (RAS protein activator like 2)
- ARPC5 (actin related protein 2/3 complex subunit 5)
- CAP1 (cyclase associated actin cytoskeleton regulatory protein 1)
- CAV1 (caveolin 1)
- RPL11 (ribosomal protein L11)
- MT2A (metallothionein 2A)
- IFITM3 (interferon induced transmembrane protein 3)
- PLS3 (plastin 3)
- FOSL1 (FOS like 1, AP-1 transcription factor subunit)
- RPS8 (ribosomal protein S8)
- BCAR3 (BCAR3 adaptor protein, NSP family member)
- SAMD9 (sterile alpha motif domain containing 9)
- RPL37 (ribosomal protein L37)
- KCNMA1 (potassium calcium-activated channel subfamily M alpha 1)
- IFIT3 (interferon induced protein with tetratricopeptide repeats 3)
- WARS1 (tryptophanyl-tRNA synthetase 1)
- RPS13 (ribosomal protein S13)
- CD44 (CD44 molecule (IN blood group))
- LUZP1 (leucine zipper protein 1)
- KRT17 (keratin 17)
- CLIC4 (CLIC family member 4)
- ACTG1 (actin gamma 1)
- HSP90AA1 (heat shock protein 90 alpha family class A member 1)
- ISG15 (ISG15 ubiquitin like modifier)
- EMP1 (epithelial membrane protein 1)
- IGF2 (insulin like growth factor 2)
- GNB1 (G protein subunit beta 1)
- ITGA6 (integrin subunit alpha 6)
- CD9 (CD9 molecule)
- FLNB (filamin B)
- RPL37A (ribosomal protein L37a)
- ZSWIM6 (zinc finger SWIM-type containing 6)
- RCOR1 (REST corepressor 1)
- PSMA7 (proteasome 20S subunit alpha 7)
- GNAS (GNAS complex locus)
- MYL12B (myosin light chain 12B)
- TM4SF1 (transmembrane 4 L six family member 1)
- ACTN1 (actinin alpha 1)
- ENO1 (enolase 1)
- PICALM (phosphatidylinositol binding clathrin assembly protein)
- SH3BGRL3 (SH3 domain binding glutamate rich protein like 3)
- RPLP0 (ribosomal protein lateral stalk subunit P0)
- S100A11 (S100 calcium binding protein A11)
- RPL9 (ribosomal protein L9)
- WSB1 (WD repeat and SOCS box containing 1)
- VDAC1 (voltage dependent anion channel 1)
- RPS25 (ribosomal protein S25)
- ATP1B1 (ATPase Na+/K+ transporting subunit beta 1)
- INTS6 (integrator complex subunit 6)
- RABGEF1 (RAB guanine nucleotide exchange factor 1)
- DDAH1 (dimethylarginine dimethylaminohydrolase 1)
- RPLP2 (ribosomal protein lateral stalk subunit P2)
- KRT14 (keratin 14)
- GRB10 (growth factor receptor bound protein 10)
- MIDN (midnolin)
- CALU (calumenin)
- SEMA4A (semaphorin 4A)
- SLC25A5 (solute carrier family 25 member 5)
- S100A9 (S100 calcium binding protein A9)
- MDM2 (MDM2 proto-oncogene)
- TXNIP (thioredoxin interacting protein)
- RPL34 (ribosomal protein L34)
- POMP (proteasome maturation protein)
- PMAIP1 (phorbol-12-myristate-13-acetate-induced protein 1)
- IFITM1 (interferon induced transmembrane protein 1)
- S100A2 (S100 calcium binding protein A2)

Gene list: Tazarotene_Hs 766T
Tazarotene perturbation in Hs 766T cell line (Tahoe Therapeutics)
